Organism: Homo sapiens
Source: Enrichr library LINCS L1000 Chem Pert
Set type: genes differentially expressed after treatment with a drug or compound
Resource: https://clue.io/

Up-regulated or higher (23):
- ABL1 (ABL proto-oncogene 1, non-receptor tyrosine kinase)
- APRT (adenine phosphoribosyltransferase)
- ARHGAP28 (Rho GTPase activating protein 28)
- ASS1 (argininosuccinate synthase 1)
- ATP6V0C (ATPase H+ transporting V0 subunit c)
- C6orf47 (chromosome 6 open reading frame 47)
- CA12 (carbonic anhydrase 12)
- CACYBP (calcyclin binding protein)
- CBFA2T2 (CBFA2/RUNX1 partner transcriptional co-repressor 2)
- CDK2 (cyclin dependent kinase 2)
- CHRDL1 (chordin like 1)
- CIZ1 (CDKN1A interacting zinc finger protein 1)
- CLPX (caseinolytic mitochondrial matrix peptidase chaperone subunit X)
- CLTA (clathrin light chain A)
- DNAJC9 (DnaJ heat shock protein family (Hsp40) member C9)
- ETS2 (ETS proto-oncogene 2, transcription factor)
- GHR (growth hormone receptor)
- GNB5 (G protein subunit beta 5)
- GYG2 (glycogenin 2)
- HDGFL3 (HDGF like 3)
- MSH6 (mutS homolog 6)
- NAXD (NAD(P)HX dehydratase)
- NOTCH1 (notch receptor 1)

Down-regulated or lower (14):
ANK1, ATP6V0E1, CASP1, DKK3, EAPP, IL17RC, IMPDH1, NOX4, NPEPL1, PKLR, REEP4, RPA1, RREB1, TADA3

Gene list: CPC012 VCAP 24H-BRD-K07850148-10.0
